# Elimusertib hydrochloride_A-172

Organism: Homo sapiens
Source: Harmonizome dataset Tahoe Therapeutics Tahoe 100M Perturbation Atlas
Set type: drug perturbation
Association: gene-drug perturbation associations by differential expression of gene following drug perturbation
Measurement: gene expression by RNA-seq

Elimusertib hydrochloride perturbation in A-172 cell line (Tahoe Therapeutics)

Increased expression (100):
VIM, AKAP12, FLNA, KCNMA1, MYH9, CALR, SERPINE1, P4HB, SPTBN1, CANX, FLNB, HSP90AB1, PTMA, HSP90B1, HDAC9, PALM2AKAP2, CRIM1, L1CAM, PPP1R15A, ABCA1, LMNA, SPTAN1, BHLHE40, RHOBTB3, TPM3,
SEPTIN9, KRT18, NFE2L1, TRIO, MSN, SQSTM1, PLEC, NCOR2, EEF2, ARHGEF10, LDHA, DSPP, HNRNPA1, PRKAG2, RHOA, TPM4, HSPA5, PKM, OPTN, HIVEP2, ACTN4, CDPF1, VEGFA, TIMP2, UAP1,
PABPC1, HNRNPA2B1, ZMIZ1, ARHGEF2, MDM2, GBE1, RND3, EZR, PLOD2, TMSB4X, RNF213, TNIP1, YWHAG, NPM1, LRRFIP1, MT2A, GOLGA4, GARS1, DLGAP4, IGFN1, BCL2L1, ETS1, ERO1A, RIOK3, EGLN1,
CEP250, AHNAK2, DDIT4, HNRNPH1, RNF187, RAB11FIP3, GADD45B, DST, SET, TAC4, S100A6, NAV2, SF3B2, NFIX, JUN, AXL, TNFAIP2, FNDC3B, PCBP2, SUPT6H, PIEZO1, EIF4G1, NUCKS1, PDXK, YWHAZ

Decreased expression (100):
- IGFBP3 (insulin like growth factor binding protein 3)
- LOX (lysyl oxidase)
- ADAMTS6 (ADAM metallopeptidase with thrombospondin type 1 motif 6)
- SPARC (secreted protein acidic and cysteine rich)
- DCBLD2 (discoidin, CUB and LCCL domain containing 2)
- NAV1 (neuron navigator 1)
- SEMA5A (semaphorin 5A)
- ABI3BP (ABI family member 3 binding protein)
- TFPI (tissue factor pathway inhibitor)
- THBS2 (thrombospondin 2)
- CDH13 (cadherin 13)
- DLG1 (discs large MAGUK scaffold protein 1)
- ZC3HAV1 (zinc finger CCCH-type containing, antiviral 1)
- COL8A1 (collagen type VIII alpha 1 chain)
- KCNQ5 (potassium voltage-gated channel subfamily Q member 5)
- SLC5A3 (solute carrier family 5 member 3)
- TMSB10 (thymosin beta 10)
- FRMD4A (FERM domain containing 4A)
- ZBTB20 (zinc finger and BTB domain containing 20)
- ERRFI1 (ERBB receptor feedback inhibitor 1)
- COL1A2 (collagen type I alpha 2 chain)
- GLIS3 (GLIS family zinc finger 3)
- PLAT (plasminogen activator, tissue type)
- SLC38A1 (solute carrier family 38 member 1)
- RIGI (RNA sensor RIG-I)
- HLA-B (major histocompatibility complex, class I, B)
- AUTS2 (activator of transcription and developmental regulator AUTS2)
- SUCNR1 (succinate receptor 1)
- ANXA2 (annexin A2)
- ARL15 (ARF like GTPase 15)
- SCD (stearoyl-CoA desaturase)
- GPC6 (glypican 6)
- FBN1 (fibrillin 1)
- MAP4K4 (mitogen-activated protein kinase kinase kinase kinase 4)
- TM4SF1 (transmembrane 4 L six family member 1)
- DIRAS3 (DIRAS family GTPase 3)
- AHNAK (AHNAK nucleoprotein)
- FLT1 (fms related receptor tyrosine kinase 1)
- ITGA2 (integrin subunit alpha 2)
- FN1 (fibronectin 1)
- GAPDH (glyceraldehyde-3-phosphate dehydrogenase)
- EFNA5 (ephrin A5)
- PDE4D (phosphodiesterase 4D)
- HIVEP3 (HIVEP zinc finger 3)
- EHBP1 (EH domain binding protein 1)
- ZNF217 (zinc finger protein 217)
- MEIS2 (Meis homeobox 2)
- STC1 (stanniocalcin 1)
- BRIP1 (BRCA1 interacting DNA helicase 1)
- RPS6KC1 (ribosomal protein S6 kinase C1)
- PSD3 (pleckstrin and Sec7 domain containing 3)
- JAZF1 (JAZF zinc finger 1)
- SERPINB6 (serpin family B member 6)
- COL5A2 (collagen type V alpha 2 chain)
- MAP1B (microtubule associated protein 1B)
- PHLDA1 (pleckstrin homology like domain family A member 1)
- ELL2 (elongation factor for RNA polymerase II 2)
- MBD5 (methyl-CpG binding domain protein 5)
- FNDC3A (fibronectin type III domain containing 3A)
- MX2 (MX dynamin like GTPase 2)
- MRPS6 (mitochondrial ribosomal protein S6)
- ZEB1 (zinc finger E-box binding homeobox 1)
- TUBB4B (tubulin beta 4B class IVb)
- SAMD9 (sterile alpha motif domain containing 9)
- CCND1 (cyclin D1)
- NF1 (neurofibromin 1)
- PRSS23 (serine protease 23)
- IL1RAPL1 (interleukin 1 receptor accessory protein like 1)
- CEP170 (centrosomal protein 170)
- DGKG (diacylglycerol kinase gamma)
- RABGEF1 (RAB guanine nucleotide exchange factor 1)
- SOD2 (superoxide dismutase 2)
- IFIT2 (interferon induced protein with tetratricopeptide repeats 2)
- WWTR1 (WW domain containing transcription regulator 1)
- ANKRD10 (ankyrin repeat domain 10)
- CD59 (CD59 molecule (CD59 blood group))
- ARF1 (ARF GTPase 1)
- CDK14 (cyclin dependent kinase 14)
- ATP1B1 (ATPase Na+/K+ transporting subunit beta 1)
- HLA-C (major histocompatibility complex, class I, C)
- SP3 (Sp3 transcription factor)
- NHS (NHS actin remodeling regulator)
- TPT1 (tumor protein, translationally-controlled 1)
- IPO9 (importin 9)
- AKT3 (AKT serine/threonine kinase 3)
- SLC39A11 (solute carrier family 39 member 11)
- MPZL1 (myelin protein zero like 1)
- RPS24 (ribosomal protein S24)
- DHRSX (dehydrogenase/reductase X-linked)
- MED13L (mediator complex subunit 13L)
- PBX3 (PBX homeobox 3)
- CDC42EP3 (CDC42 effector protein 3)
- VDAC1 (voltage dependent anion channel 1)
- LPP (LIM domain containing preferred translocation partner in lipoma)
- TNS3 (tensin 3)
- RPS6KA2 (ribosomal protein S6 kinase A2)
- IL7R (interleukin 7 receptor)
- FRMD5 (FERM domain containing 5)
- TANC2 (tetratricopeptide repeat, ankyrin repeat and coiled-coil containing 2)
- LOC105378220
